CRCGN008_HEPG2_24H:J13
Homo sapiens, Harmonizome dataset Carcinogenome Chemical Perturbation Carcinogenicity Signatures

DMSO perturbation at 24 h in HEPG2 (Carcinogenome)

Set type: small molecule perturbation
Association: gene-small molecule perturbation associations by differential expression of gene following small molecule perturbation
Measurement: gene expression by L1000 assay

Increased expression (53):
CHN1, PMM2, RPL39L, KCNK1, NR3C1, ABHD6, GATA3, PRKCH, PEX11A, STK10, EPN2, RRAGA, SLC35A3, NMU, SOCS2, RAB21, IKBKE, EVL, CYCS, CCNF, HEBP1, JADE2, MAP7, ZNF589, RAD51C,
GARRE1, CERS4, GREM1, TIMM10, PAF1, GNG12, CD2, BPHL, NFATC4, PDE2A, CD247, ADH5, RAPGEF4, RNF167, DNASE1L3, LPAR2, EPHA3, LPXN, IQGAP1, ASTN1, IKZF1, ITPKB, CDK4, KLRG1, SNTG1,
LY9, TTC1, STX1A

Decreased expression (35):
HSD17B11, CASP7, ST6GALNAC2, OXA1L, CDC20, PCNA, HERPUD1, HLA-DMA, ADI1, DHRS7, PRPF4, ARMCX5, ACAA1, RRP12, NT5C2, WASHC4, CDC25B, SCCPDH, DDX3Y, CNKSR1, POLL, NRIP1, NGFR, RBMS2, HSPA8,
TBXAS1, ZFPM1, P3H1, SERPINB1, NISCH, UBE3C, STEAP3, ANK1, CDK5RAP2, TBC1D2
